Organism: Homo sapiens
Source: Enrichr library LINCS L1000 Chem Pert
Set type: genes differentially expressed after treatment with a drug or compound
Resource: https://clue.io/

Up-regulated or higher (37):
NPRL3 BDKRB2 SYNGR3 HAVCR1 HTT CDH10 ARHGAP35 CNMD RFC2 ADARB1 XRCC4 DTNA PTK2B ALDH3A2 WASHC3 ITGB5 SHTN1 IGFBP1 NR0B2 ERG ERLIN1 ZNF148 PNLIPRP2 OLFML2B ITIH4
ITCH RENBP HLTF VAV3 NOSIP KBTBD2 TCERG1 DMD CRABP1 HLF KXD1 NR0B1

Down-regulated or lower (40):
- AP2B1 (adaptor related protein complex 2 subunit beta 1)
- ARMC8 (armadillo repeat containing 8)
- ASS1 (argininosuccinate synthase 1)
- BRCA2 (BRCA2 DNA repair associated)
- BTF3 (basic transcription factor 3)
- CCKBR (cholecystokinin B receptor)
- CDC5L (cell division cycle 5 like)
- CDK10 (cyclin dependent kinase 10)
- CDKN2A (cyclin dependent kinase inhibitor 2A)
- CTNNAL1 (catenin alpha like 1)
- DAXX (death domain associated protein)
- EBLN2 (endogenous Bornavirus like nucleoprotein 2)
- EBP (EBP cholestenol delta-isomerase)
- ECEL1 (endothelin converting enzyme like 1)
- ELF4 (E74 like ETS transcription factor 4)
- EPRS1 (glutamyl-prolyl-tRNA synthetase 1)
- FOXG1 (forkhead box G1)
- IGF2BP2 (insulin like growth factor 2 mRNA binding protein 2)
- INPP1 (inositol polyphosphate-1-phosphatase)
- KDSR (3-ketodihydrosphingosine reductase)
- NPEPL1 (aminopeptidase like 1)
- NR4A2 (nuclear receptor subfamily 4 group A member 2)
- NRIP3 (nuclear receptor interacting protein 3)
- PKLR (pyruvate kinase L/R)
- PLXNB1 (plexin B1)
- PPP1R14B (protein phosphatase 1 regulatory inhibitor subunit 14B)
- PRDM4 (PR/SET domain 4)
- PRX (periaxin)
- PTMA (prothymosin alpha)
- REEP4 (receptor accessory protein 4)
- RPA1 (replication protein A1)
- RPL18 (ribosomal protein L18)
- RREB1 (ras responsive element binding protein 1)
- SLC38A6 (solute carrier family 38 member 6)
- SOX11 (SRY-box transcription factor 11)
- SPINK2 (serine peptidase inhibitor Kazal type 2)
- WNT7A (Wnt family member 7A)
- WSB2 (WD repeat and SOCS box containing 2)
- ZNF821 (zinc finger protein 821)
- ZNF862 (zinc finger protein 862)

Gene list: CPC008 A375 6H-mw-a1-14 brd-k32010074-10.0
